Organism: Homo sapiens
Source: Enrichr library LINCS L1000 Chem Pert
Set type: genes differentially expressed after treatment with a drug or compound
Resource: https://clue.io/

Up-regulated or higher (65):
FAM174B, AICDA, ITSN1, ANK2, RMC1, ESR1, BCL10, ZNF862, COL1A1, MAGOHB, AQP1, KCNJ12, CNOT6, CBFA2T2, ACTG1, CRIPT, TRAPPC3, CDK2, BMP3, C6orf62, NAXD, DNAJC9, CYB5A, ZNF83, CD3E,
FAT1, JPT2, GLUL, FAM149B1, MSH6, DDX23, CACYBP, RAB11FIP2, BUB1, ANXA2P1, EIF4EBP1, EAF2, INPP5D, EP400, ADGRE5, FN1, MOK, ASS1, CORIN, GTF3C1, KCNJ1, BCKDK, DPP3, ALOX5AP, NUBP2,
ANK1, TDP2, NOTCH1, MVB12B, GAR1, APC2, CDC25B, DIPK2B, ARHGEF18, PMM2, GOLGA1, ARID5B, ELL, DSG2, CDK5R1

Down-regulated or lower (51):
- FAM234B (family with sequence similarity 234 member B)
- PLP1 (proteolipid protein 1)
- SLC22A1 (solute carrier family 22 member 1)
- SNAPC3 (small nuclear RNA activating complex polypeptide 3)
- CA4 (carbonic anhydrase 4)
- TESK1 (testis associated actin remodelling kinase 1)
- IL16 (interleukin 16)
- PLSCR2 (phospholipid scramblase 2)
- SSTR3 (somatostatin receptor 3)
- PLXNA1 (plexin A1)
- RIMS2 (regulating synaptic membrane exocytosis 2)
- SHTN1 (shootin 1)
- ACAA2 (acetyl-CoA acyltransferase 2)
- CACNB1 (calcium voltage-gated channel auxiliary subunit beta 1)
- NPHS2 (NPHS2 stomatin family member, podocin)
- NPRL3 (NPR3 like, GATOR1 complex subunit)
- KEAP1 (kelch like ECH associated protein 1)
- SLC38A6 (solute carrier family 38 member 6)
- ERC2 (ELKS/RAB6-interacting/CAST family member 2)
- C1RL (complement C1r subcomponent like)
- PLXDC1 (plexin domain containing 1)
- PATZ1 (POZ/BTB and AT hook containing zinc finger 1)
- APOA1 (apolipoprotein A1)
- BRD3OS (BRD3 opposite strand)
- APEH (acylaminoacyl-peptide hydrolase)
- PSMA7 (proteasome 20S subunit alpha 7)
- SLC29A1 (solute carrier family 29 member 1 (Augustine blood group))
- ALDH7A1 (aldehyde dehydrogenase 7 family member A1)
- SLC3A2 (solute carrier family 3 member 2)
- CRYZ (crystallin zeta)
- RPL18 (ribosomal protein L18)
- PLS3 (plastin 3)
- ATG4A (autophagy related 4A cysteine peptidase)
- NR3C1 (nuclear receptor subfamily 3 group C member 1)
- GDPD5 (glycerophosphodiester phosphodiesterase domain containing 5)
- ADAMTS7 (ADAM metallopeptidase with thrombospondin type 1 motif 7)
- ATOSB (atos homolog B)
- CD58 (CD58 molecule)
- AASS (aminoadipate-semialdehyde synthase)
- CDKL3 (cyclin dependent kinase like 3)
- LCOR (ligand dependent nuclear receptor corepressor)
- AGO1 (argonaute RISC component 1)
- EGFR (epidermal growth factor receptor)
- CALU (calumenin)
- RNASEH2A (ribonuclease H2 subunit A)
- POP4 (POP4 ribonuclease P/MRP subunit)
- CYP51A1 (cytochrome P450 family 51 subfamily A member 1)
- ATP6V0A1 (ATPase H+ transporting V0 subunit a1)
- TARBP1 (tRNA guanosine 2 -O-methyltransferase TARBP1)
- SIKE1 (suppressor of IKBKE 1)
- HDAC6 (histone deacetylase 6)

Gene set: CPC014 SKB 24H-s1527-10.0
